# CPC012 HA1E 6H-trichostatin a-10.0

Organism: Homo sapiens
Source: Enrichr library LINCS L1000 Chem Pert
Set type: genes differentially expressed after treatment with a drug or compound
Resource: https://clue.io/

Up-regulated or higher (179):
ABI2, ACKR4, ADAMTS7, ADH5, AHCYL2, AKR1C3, ALCAM, ALDOB, ANKRA2, ANKRD34C, ANXA11, APAF1, APBA1, APBB2, APOE, AR, ARG2, ARHGAP28, ARHGAP35, ARID1A, ARIH1, ARL6IP4, ASMTL, ATP6V0E1, ATXN10,
ATXN2L, AURKA, BABAM2, BAP1, BASP1, BCL6, BIN3-IT1, BMP10, BNIP3, BZW1, C2CD2L, C5, C6orf120, C6orf47, CA12, CACNA1G, CCDC144A, CCKBR, CCNA1, CCNC, CCND2, CD8B, CDC14B, CDK13, CDK16,
CDS2, CEP170, CEP57, CFH, CHRNA2, CLDN15, CLPX, COCH, COL18A1, COL1A1, COMT, COPS7B, COPS8, COPZ2, CORO1A, CPN2, CRAT, CREM, CRISP1, CTNNA1, CTTN, CUL3, CUL4B, CXCL5, CYLD,
CYP11A1, CYP1A2, CYP2R1, CYP3A43, CYP51A1, DAPK1, DCAF11, DDX52, DHRS12, DIMT1, DKK3, DMTN, DNAH3, DPT, DSG2, DST, EDA, ELK1, ELP3, ELP4, ENDOU, ENPP1, ENSA, ETAA1, FASTKD5,
FBXL12, FKBP3, FOSL2, FPGS, FRMPD1, FRS2, FSHB, GADD45A, GJB5, GNA15, GNAI2, GNAI3, GOLGA1, GPER1, GRK6, GRM1, GRN, GUCY1B1, GUCY1B2, HBS1L, HES1, HIGD1B, HIGD2A, HLA-DRA, HNRNPH2,
HSPH1, IFT74, IGHM, IL16, INE1, ISOC1, ITGB4, ITSN1, KAT2B, KDM6A, KIF18A, KIF2A, KIR3DL1, KLHL26, LAMP2, LDAH, LHCGR, MELK, MLLT11, MTERF3, NAXD, NOLC1, NOTCH1, NR0B2, NREP,
NRG1, OGDH, PAGR1, PATJ, PGM1, PKP3, PLEKHH3, PLPBP, PLS1, PRKCQ, PROS1, PTPRC, RETREG2, RHOV, SLC14A2, SPAG7, ST6GAL1, TAF7L, TCP11L1, TEDC2, TGFB2, TGM1, TMEM97, UBE2C, VCAM1,
WASHC3, XK, ZNF512B, ZNF586

Down-regulated or lower (111):
- AASDHPPT (aminoadipate-semialdehyde dehydrogenase-phosphopantetheinyl transferase)
- ABHD2 (abhydrolase domain containing 2, acylglycerol lipase)
- ACTR2 (actin related protein 2)
- ACVR1 (activin A receptor type 1)
- ADM (adrenomedullin)
- AICDA (activation induced cytidine deaminase)
- AIMP2 (aminoacyl tRNA synthetase complex interacting multifunctional protein 2)
- ALX3 (ALX homeobox 3)
- ANKRD2 (ankyrin repeat domain 2)
- AOX1 (aldehyde oxidase 1)
- AP1M2 (adaptor related protein complex 1 subunit mu 2)
- AP3D1 (adaptor related protein complex 3 subunit delta 1)
- ARHGAP25 (Rho GTPase activating protein 25)
- ARHGAP44 (Rho GTPase activating protein 44)
- ARID5B (AT-rich interaction domain 5B)
- ARL3 (ARF like GTPase 3)
- ASAH1 (N-acylsphingosine amidohydrolase 1)
- ATP6V0E1 (ATPase H+ transporting V0 subunit e1)
- ATP6V0E2 (ATPase H+ transporting V0 subunit e2)
- B3GALT1 (beta-1,3-galactosyltransferase 1)
- BCR (BCR activator of RhoGEF and GTPase)
- BIN1 (bridging integrator 1)
- BLOC1S1 (biogenesis of lysosomal organelles complex 1 subunit 1)
- BRD3 (bromodomain containing 3)
- CA3 (carbonic anhydrase 3)
- CACNA1I (calcium voltage-gated channel subunit alpha1 I)
- CAPZB (capping actin protein of muscle Z-line subunit beta)
- CASP3 (caspase 3)
- CCNH (cyclin H)
- CD28 (CD28 molecule)
- CDK5RAP3 (CDK5 regulatory subunit associated protein 3)
- CEP43 (centrosomal protein 43)
- CHD7 (chromodomain helicase DNA binding protein 7)
- CISD1 (CDGSH iron sulfur domain 1)
- CLASRP (CLK4 associating serine/arginine rich protein)
- CLEC4M (C-type lectin domain family 4 member M)
- CLN3 (CLN3 lysosomal/endosomal transmembrane protein, battenin)
- CLN8 (CLN8 transmembrane ER and ERGIC protein)
- CSPG5 (chondroitin sulfate proteoglycan 5)
- CTRL (chymotrypsin like)
- CUL9 (cullin 9)
- CYP1A1 (cytochrome P450 family 1 subfamily A member 1)
- CYP2A7P1 (cytochrome P450 family 2 subfamily A member 7 pseudogene 1)
- DAXX (death domain associated protein)
- DDX11 (DEAD/H-box helicase 11)
- DDX3X (DEAD-box helicase 3 X-linked)
- DHRS2 (dehydrogenase/reductase 2)
- DHX29 (DExH-box helicase 29)
- DKK3 (dickkopf Wnt signaling pathway inhibitor 3)
- DMAC2L (distal membrane arm assembly component 2 like)
- DOK4 (docking protein 4)
- DYRK1B (dual specificity tyrosine phosphorylation regulated kinase 1B)
- EIF5B (eukaryotic translation initiation factor 5B)
- ELAC1 (elaC ribonuclease Z 1)
- FAM149B1 (family with sequence similarity 149 member B1)
- FAM50A (family with sequence similarity 50 member A)
- FBXO28 (F-box protein 28)
- FDFT1 (farnesyl-diphosphate farnesyltransferase 1)
- FGA (fibrinogen alpha chain)
- GAA (alpha glucosidase)
- GAPDH (glyceraldehyde-3-phosphate dehydrogenase)
- GET1 (guided entry of tail-anchored proteins factor 1)
- GHITM (growth hormone inducible transmembrane protein)
- GNL3L (G protein nucleolar 3 like)
- GNPDA1 (glucosamine-6-phosphate deaminase 1)
- GTF2H5 (general transcription factor IIH subunit 5)
- HAVCR1 (hepatitis A virus cellular receptor 1)
- HAX1 (HCLS1 associated protein X-1)
- HBB (hemoglobin subunit beta)
- HESX1 (HESX homeobox 1)
- HFE (homeostatic iron regulator)
- HLA-DMA (major histocompatibility complex, class II, DM alpha)
- HRC (histidine rich calcium binding protein)
- HROB (homologous recombination factor with OB-fold)
- HSD17B11 (hydroxysteroid 17-beta dehydrogenase 11)
- IARS2 (isoleucyl-tRNA synthetase 2, mitochondrial)
- INF2 (inverted formin 2)
- JMJD6 (jumonji domain containing 6, arginine demethylase and lysine hydroxylase)
- JPT2 (Jupiter microtubule associated homolog 2)
- KNG1 (kininogen 1)
- LINC01565 (long independently transcribed non-coding RNA 1565)
- LPCAT4 (lysophosphatidylcholine acyltransferase 4)
- LYRM1 (LYR motif containing 1)
- MAPKAPK2 (MAPK activated protein kinase 2)
- METRN (meteorin, glial cell differentiation regulator)
- MST1R (macrophage stimulating 1 receptor)
- MTCL1 (microtubule crosslinking factor 1)
- MYL9 (myosin light chain 9)
- NIPSNAP1 (nipsnap homolog 1)
- NOSIP (nitric oxide synthase interacting protein)
- NPR2 (natriuretic peptide receptor 2)
- NPRL3 (NPR3 like, GATOR1 complex subunit)
- NUS1P3 (NUS1 pseudogene 3)
- NUSAP1 (nucleolar and spindle associated protein 1)
- PCLAF (PCNA clamp associated factor)
- PCM1 (pericentriolar material 1)
- PHKG2 (phosphorylase kinase catalytic subunit gamma 2)
- PRKAR1B (protein kinase cAMP-dependent type I regulatory subunit beta)
- PTPN1 (protein tyrosine phosphatase non-receptor type 1)
- RAC2 (Rac family small GTPase 2)
- RBPMS (RNA binding protein, mRNA processing factor)
- RECK (reversion inducing cysteine rich protein with kazal motifs)
- SH3BP5 (SH3 domain binding protein 5)
- SMNDC1 (survival motor neuron domain containing 1)
- TCERG1 (transcription elongation regulator 1)
- TOP2A (DNA topoisomerase II alpha)
- TP53BP1 (tumor protein p53 binding protein 1)
- TSKU (tsukushi, small leucine rich proteoglycan)
- TWF2 (twinfilin actin binding protein 2)
- ZNF232 (zinc finger protein 232)
- ZNHIT3 (zinc finger HIT-type containing 3)
